Organism: Homo sapiens
Source: Harmonizome dataset LINCS L1000 CMAP CRISPR Knockout Consensus Signatures
Set type: gene perturbation
Association: gene-gene associations by differential expression of gene A following perturbation of gene B
Measurement: gene expression by L1000 assay

Increased expression (250):
TFPI2, KRT7, PRKCA, ETFB, MBOAT7, ABCC3, SRC, S100A10, INAVA, ABCG2, SLC7A11, PUF60, AKR1B10, MUC16, PPFIBP2, YBX3, WT1, TNFRSF10B, RCAN1, CX3CR1, SELL, BCL3, TM4SF4, LAPTM4B, KRT81,
RELB, ITGA3, IRS2, MYRF, LGALS9, SST, LPIN1, ASS1, XPO7, TIMP4, SPINK2, UBE2S, ZNF331, MEN1, FXYD5, FAM30A, EIF3K, SLC2A5, PDZK1IP1, LGALS13, PRMT1, RNASET2, FGB, NPIPB3, FOSL2,
ELF3, RHOF, LAMB3, BAD, OLR1, TNFAIP2, NLRP2, PGGHG, LAMB1, CXADR, CYB561, SLC12A8, DAPK1, DIPK1A, CYP24A1, STK10, PITX3, MMP7, CXCL5, CHGB, EXT1, TMEM100, SOX4, GYPC, HSPA1A,
DLST, ITGB4, BAALC, FCGBP, PMP2, IGFBP1, SPON1, DUSP2, CX3CL1, EIF3F, IL18, FTH1, TNIK, GRWD1, AOC1, DEFB1, TM4SF20, JUNB, EFNA1, KCTD12, CP, DNAJC7, WWC1, GCNT3, PNMA2,
C3, TRIM44, B4GALT6, SLC34A2, PLLP, MAL, PSAT1, PAPPA, DNTT, BCAT1, SPOCK2, RAB5C, KLF6, MMD, TMC5, UCHL1, LGALS4, SCN3A, TAOK3, EIF3H, AHNAK2, ALDH3B1, TFAP2C, USP3, HSPB1,
IL10RB, GAP43, GRN, SI, JPT1, MARCKS, CDH6, ARL14, COG7, NRCAM, LTA4H, SPINK1, TNFRSF1A, TMED9, PHLDA2, PXDN, BRINP3, CAMK2N1, TCF7, MTMR11, E2F2, DERL1, LRRN3, PLP1, KRT8,
RNH1, RHOA, FJX1, HNRNPA0, FLNA, TRIB3, EFNA5, CLEC2B, ITM2C, PLIN3, RBMS1, KLF10, F12, VPS37B, GBP2, PSMB8, FKBP2, ZFP36L2, CDH17, SLC67A1, THSD7A, TLR7, ABHD2, AHCY, MDK,
SLC1A1, IFRD2, CHMP2A, GRB7, HSPA8, EEF1A2, MX1, NFKB1, SQOR, VNN1, TFPI, DPP4, OPN3, KAT6A, ATF3, CLCA1, KBTBD11, IL15, ME3, HOMER1, SPATA20, SEC61A1, TSPO, DEPP1, NUDT11,
STMN2, SGCG, SLCO1B3, GABRA5, PABPC4, F2RL1, BSG, GRIA1, ERP29, TAGLN2, ATP2B1, BAG3, IL6R, ZNF266, NPM3, PRPF31, PAEP, APH1A, ISG15, LAT2, CCR7, MELK, R3HDM4, CRK, PSAP,
ATF4, PMM2, CARS1, GALNT14, RAMP1, CA2, HPGD, EEF1D, ARSL, HAND2-AS1, MVP, PPP2R2B, BTG3, DCHS1, EIF3D, PABPC3, INSL4, CD14, PRNP, SPON2, COL7A1, CHAC1, MX2, SLC35F2, HELZ

Decreased expression (248):
IGFBP5, MNAT1, TFF3, PCNA, GREM1, TMT1A, TBC1D9, GLUL, LYZ, ADIRF, CXCL14, CPB1, KRT23, MAF, TPSAB1, LUM, NIBAN1, ASPN, DCPH1, LRRC17, ESR1, SERPINI1, FGF13, LPAR1, MGP,
RAPGEF5, DNAJA3, PTGS2, CXCL9, CLU, SAP30, CST7, COL3A1, NPY1R, CPA3, COL15A1, ENPP4, DACH1, CYP2B6, RTN2, IDO1, FXYD3, MYB, ARL3, SPARCL1, STC2, SERPINF1, STK39, CEP15, ADAM9,
RPS6KA5, FBLN1, CSF2RB, ZIC1, SFRP1, ANKS1A, TCF7L1, CNN3, MECOM, RNASE1, SIX1, COX17, SLC39A6, ENPP1, TOB1, CLC, SCGB1D2, TMSB15A, GSTA1, TIMP1, PCSK6, LSM5, LRIG1, ABAT, CCL19,
CENPU, APOLD1, SOBP, PHACTR2, MAP7, SLC7A8, TBX3, CCNG2, SLC2A10, SH3BGRL, RPA3, XCL1, CCNE2, FCER1G, HK2, NTRK2, MSMB, LEF1, FIS1, KIF5B, CISH, PKP4, EPHX1, IDI1, ITGAE,
SLC19A2, MPZL2, PHLDA1, PDE2A, PRKAR2B, KRT13, ARHGAP29, RND3, ARMCX2, SPRR3, P2RX5, TAGLN, FGFR3, CEP170, AGL, SLC24A3, BTG2, SDC2, PSTPIP2, NRN1, JCHAIN, S100A8, CALML3, CFH, HMGB2,
SCUBE2, SORD, ENOPH1, PCOLCE2, CDKN2C, OLFM1, DOCK9, IRS1, CRISP3, PCLO, CDK14, GPC3, GPNMB, KANK1, PLA2G4A, CD9, AZGP1, RSBN1, GALNT1, SERPING1, MTCL1, RYBP, ANKMY2, IL33, FRZB,
POLE2, NTS, PDZRN3, GATA2, LYPLA1, NSDHL, FBXL5, ALB, DEFA4, ELAPOR1, SERPINA5, FABP4, TNFAIP6, MS4A3, FAM234B, LTBP1, MIR22HG, ACD, ZBTB18, SEPTIN10, CLEC3B, CITED2, TPBG, GAS1, RBX1,
SORBS2, CEACAM5, NUAK1, GYG1, ZBTB16, PPM1H, DLG1, PHYH, SMS, TACSTD2, MBNL1, SRPK2, CPE, LTF, ELN, MFAP4, DYSF, CASP2, CXCL12, TPD52L1, ADCY9, COXFA4, CCND2, CYFIP2, SRP9,
S100P, SOCS1, ADGRL4, ITGA7, SEC14L1, FCGR3B, NMRK1, PRDX2, ANO1, CEACAM8, PCLAF, COMP, LRP2, COL14A1, FASN, CYP4B1, TSPAN13, NUSAP1, DCN, DUOX1, SPRR1A, SKP2, THBD, DDR2, CCP110,
FGFR2, HAT1, SMYD2, NBPF10, CADM1, TCEAL1, BLTP2, ALPL, DPT, ERLIN2, OLFM4, SLC31A2, KRT15, FGL2, CACNA2D2, CSRP2, COBLL1, CCL21, TMEM158, SMYD3, ACKR3, ANP32E, TIA1

Gene list: TESK2
testis-specific kinase 2. This gene product is a serine/threonine protein kinase that contains an N-terminal protein kinase domain that is structurally similar to the kinase domains of testis-specific protein kinase-1 and the LIM motif-containing protein kinases (LIMKs). Its overall structure is most related to the former, indicating that it belongs to the TESK subgroup of the LIMK/TESK family of protein kinases. This gene is predominantly expressed in testis and prostate. The developmental expression pattern of the rat gene in testis suggests an important role for this gene in meitoic stages and/or early stages of spermiogenesis. [provided by RefSeq, Jul 2008] (NCBI Entrez Gene Database, 10420)
Link: https://ncbi.nlm.nih.gov/gene/10420
